Organism: Homo sapiens
Source: Enrichr library L1000 Kinase and GPCR Perturbations
Set type: genes differentially expressed after knockdown, knockout, mutation or overexpression of the named gene
Resource: https://clue.io/

Up-regulated or higher (300):
KIF17, CRISP1, NSUN7, GIT1, SETD2, SMR3B, DYRK1B, CBX8, ASPSCR1, THOC2, PDE12, HOXB8, UTP11, ANXA10, CCL1, HS3ST3B1, ADRA1B, ALDH1L1, OR2F2, KCNJ16, LTF, DECR2, SORBS3, THADA, TPK1,
NECTIN1, EIF5A, PEX11B, HERC4, RAP1GAP, WRNIP1, PKNOX1, CDH20, SLITRK5, MTHFSD, AFDN, OR7C1, ZNF589, MEF2A, AVPR1A, RMND5B, ZSWIM1, RAI14, LATS1, IL1B, CDK8, KMT5A, RPL19, BIN3-IT1, PRAMEF12,
DKFZP434C153, MEX3C, CBR4, APEX1, SPIN2A, RPS5, MGAT1, H2AC14, RPA4, SLC17A6, DYNC2LI1, LHCGR, HEBP1, PPIA, SPP2, EPHB3, ARFGAP2, AKR7A2, FUT5, OR11A1, PRPH, UTS2, CYLC2, RPL35, PPP4R4,
RANBP17, BAP1, GREB1, KCNMA1, KCNJ13, C1orf35, PPBPP2, GOLGA8H, ATP6V0A2, ASTN2, RBM26, LGI1, ITIH4, MUL1, RO60, MCPH1, OR10H2, ZBTB35, NPRL3, GPX5, TPH1, NALF2, SDS, HNRNPM, UBC,
PCYT2, PMFBP1, EIF3B, VCPIP1, TRMT9B, PEF1, TGFB1, MORC3, RXFP3, GALT, SLC1A6, DCLRE1A, RAD21L1, SBNO2, BPY2, DUOX1, STOML1, TKFC, MED6, NUDT3, TUBA1B, GCC1, SLC35F5, RNASEH1, RNF32,
DCAF4, LAMA3, MKRN3, OVOL1, RGS12, ZNF81, OR7A10, SLC6A2, DAPP1, KRT16, VPS53, INE1, CARF, ARHGEF1, RRH, GADD45GIP1, KLHL29, ANGEL1, ZNF623, PDYN, P2RX3, RNF40, RPL3, HAND2, IGSF9B,
CYP4A22, METRN, CD1E, CLASRP, MPPED1, RNF17, CCDC9, HEMK1, TMOD2, DOC2A, XIAP, CYP2C9, IDH2, CYLC1, GCM1, FAM204A, CCR9, STAG3L1, SRSF8, PWAR5, HUWE1, PSPH, ADRA1A, BAG5, NFKBIB,
KCNG2, CLBA1, HNRNPR, TSSK2, NOP16, NOCT, PKN2, ULK4, TRIM17, PCDHGB6, ADAM5, TCHH, VIPR2, PSORS1C1, IRAG2, ERCC5, CPN2, GRIK5, CLTB, KRTAP2-4, SMG1, HERC2, CDK13, SUGP1, PMS2P4,
DOP1A, APC2, ZNHIT2, PODNL1, ZBTB22, EEF2, SNRPG, KLHL12, LRRN3, GRK4, KCNK7, PRSS22, NPPC, CRLF2, SLC2A4, MBL1P, MYB, ZNF471, H2AP, PEX7, MED7, FRAT1, IL9R, MKRN2, PPIAL4A,
TM9SF4, PRPF6, FZR1, CACNA1I, FSHR, FAM13C, RFPL3S, GZMB, SLC16A8, YIPF2, KIAA1654, HARS1, KIAA0586, HRH4, KDSR, LOC646934, QTRT1, LOC92249, KAZALD1, MTRF1, SMR3A, PFKFB1, GAA, TMEM40, FOXD3,
CGREF1, BTNL2, RBP3, POLL, GJB3, GTF2H2B, GLE1, MC5R, H2AC16, IL21R, SLC7A4, FAM110D, ZNF839, ACBD4, SHH, H2BC11, KAT6A, DRD5, SPATA31F2P, SNRK, LCOR, DDX42, RACK1, BCKDHB, CACNA1B,
LRRC36, EPOR, DDX23, EDDM3A, KRTAP4-7, RPUSD2, ZNF764, ABHD14A, PKD2L2, ACTG1, SCN11A, PHLDB1, PUS1, BTBD7, ZC2HC1C, MARK4, EFCAB11, EGR4, JPH2, SLC27A2, MSH4, ITSN2, URB1, LOC51145, KBTBD4

Down-regulated or lower (300):
AAMDC, ABLIM1, ACADS, ACTL6B, ACVR1B, ADAMTSL4, ADGRB1, ADPRH, AFF2, AGER, AGO1, AKAP5, ALDH3A1, ANAPC13, ANXA2, AQP2, ARHGEF3, ARHGEF4, ASAP3, ASTN1, ATG101, ATN1, ATP1B3, ATP5PB, ATP6V0A1,
ATP6V0D1, ATP6V1D, ATXN8OS, BAZ2A, BCAP29, BCAS3, C1QBP, CA8, CACNG5, CADM3, CAMK2A, CARD9, CAVIN2, CCDC134, CCDC30, CCDC86, CCKAR, CCL13, CCL20, CCND3, CD180, CD300C, CD44, CDC27, CDC42EP4,
CDC5L, CDH22, CDK18, CDK2, CDK20, CHCHD3, CHPF, CHRM2, CHRNA10, CLCN5, CLNS1A, CMTM6, COASY, COG4, COL19A1, COPS8, CORO1C, COX5B, CPNE6, CREBL2, CRYBA4, CSH1, CSH2, CSPP1, CT55,
CTSL, CYCS, CYP11B2, DDX47, DHX15, DNAJB6, DNM1, DRG1, DST, EGLN2, EMSY, EPB41L2, ERC2-IT1, ERMAP, FAM168A, FAM66D, GGCX, GHRH, GNAS, GNB3, GNPDA1, GOLGA2, GP1BB, GP2, GRAMD2B,
GRAP2, GTPBP1, GUCA1A, H2AX, HERC3, HLA-DOA, HNF1B, HOXA10, HPS5, HRH3, HSPA12A, IDE, IGHD, IL18BP, IL19, IL36R, ING1, INTS8, IQSEC1, ITGAM, KAT8, KCNJ8, KCNQ1, KCTD20, KDELR3,
KHDRBS2, KIFC3, KLF17P1, KRT37, KSR1, LGALS1, LGALS13, LILRA5, LIN7B, LMAN1L, LOC100131532, LOC647070, LPO, MAN1A2, MAP3K14, MAP3K9, MAST2, MATK, MCFD2, MCHR1, MFAP3, MIR600HG, MMP25, MMP27, MPP3,
MRPL17, MTMR4, MYCBP2, MYDGF, MYL10, MYLK3, N4BP2L1, NAGA, NAGK, NBR1, NENF, NEUROD6, NEUROG1, NME8, NRP1, NSUN5, NT5C2, NUDT9, OLFML1, OR1A1, OR5I1, ORMDL2, OSBPL10, OSBPL2, OTUD3,
OXT, P4HA2, PCDHGC3, PCYT1B, PDLIM3, PEX19, PHLDA1, PIN1, PITPNA, PLN, PODXL, POGZ, POLR2L, PPP6R1, PRAMEF10, PRKACA, PRKG2, PRPF40A, PSAP, PSMD14, PTAFR, PTN, PTPN14, PTPRA, PWP1,
PXN, R3HDM1, RAB3IL1, RAB40C, RAB6A, RBBP9, RBMS2, RECK, RHO, RIC8B, RNF208, ROBO1, RPL36AL, RPN1, RPP14, RPS15A, RPS6KA4, RRAS2, RSAD1, SCAND2P, SCIN, SCLY, SCN2B, SCN9A, SEC61A2,
SEMA4A, SERPINH1, SH3GL2, SIGLEC8, SIK3, SLC12A3, SLC13A4, SLC16A5, SLC17A7, SLC25A44, SLC33A1, SLC35F6, SLC44A4, SLC49A3, SLC5A2, SLC6A4, SLC9D1, SMAD6, SMIM7, SNCB, SNN, SOD2, SOX14, SSBP1, STARD8,
STUM, SVEP1, SYNGR1, SYT12, TAAR3P, TAF5, TAF5L, TAOK2, TAS2R7, TBR1, TGFA, TLR8, TM9SF2, TMCO1, TMEM127, TMEM212, TNFSF8, TNNI3K, TNPO2, TOP1, TRAF2, TRIM62, TRPC2, TRPC7, TRPM3,
TRPM6, TSBP1, TSR1, TTPA, TUBA1A, TUFM, TWF2, UBE2L3, UCP3, UQCRQ, USP47, VANGL1, VDAC1, WDCP, WSCD2, YBX3, YRDC, ZIC4, ZNF747, ZNF816, ZNF93, ZNHIT1, ZP2, ZSCAN32, ZWINT

Gene set: GPR83 knockdown 96h A375
